Organism: Homo sapiens
Source: Enrichr library LINCS L1000 Chem Pert
Set type: genes differentially expressed after treatment with a drug or compound
Resource: https://clue.io/

Up-regulated or higher (105):
ABCC3, ACO2, ACSF2, ADAMTS8, ADCK2, ADCYAP1R1, ANK1, APOA1, ARHGAP28, ARHGEF10, ARMCX6, ASAP2, ATP6V0A1, BIN3, BMP15, BNIP3, C1QA, CACNA1I, CADM4, CALU, CCR1, CEP68, CLN8, CLU, COCH,
COL4A3, CPNE6, CYP2A7P1, DEFB1, DR1, DTNA, ENOPH1, ENSA, EPB41L1, ERBB3, FGA, FOXM1, GM2A, GRK6, HAVCR1, HSPG2, HTATSF1, HTR3A, ICE1, IER3IP1, IFNGR1, IL12A, IL16, IL17RB, IL22RA1,
INPP5B, KBTBD11, KCNK5, KDM4A, KNL1, KRT16, L1CAM, LAMA2, LOC100507619, MIA2, MMP1, NOL7, NOX4, NPDC1, NPM1, NPM3, NPR2, NPR3, NPY, NQO2, P2RY2, PATJ, PIGF, PLSCR2, PLXDC1,
PMPCB, POLR3F, PPFIBP2, PPIA, PPP1CA, PPP6R1, PRMT2, PTPN21, RIMS2, RNASEH2A, RNF34, SLC22A1, SLC29A1, SLC30A10, SLC38A7, SQLE, SRC, TCF12, TCOF1, TERF1, TMEM144, TOX, TRIM3, ULK2, UTP25,
WASHC3, WFDC8, ZNF821, ZNF83, ZNF862

Down-regulated or lower (124):
ABCC6, ABCF3, ABCG1, ACAT2, ACO2, ACTG1, ADAMTS9, ADM, ADRB2, ADRB3, ADSL, ADSS2, ALDOAP2, AOX1, AP1M2, APOC4, APOOL, AQP1, ARFGEF1, ARID4B, ASGR2, ASIC2, ASMT, ASPM, ASPN,
ATG9A, ATP2A3, ATP2B2, ATP2C1, ATP6V0E1, ATXN7L1, AVIL, B4GALT1, BACE2, BMP7, BTBD3, C2, CADM3, CADM4, CALCOCO1, CAV2, CCDC106, CCDC81, CCHCR1, CCL18, CCL5, CD163, CDK2, CEP83, CERS4,
CHRNG, CMC2, COBLL1, CORT, CREB3L1, CRLF2, CRY2, CTNNA1, DBP, DDX28, DLG3, DNAJC12, DNAJC4, DOCK6, DPT, EHMT1, EIF1, EPHB3, ERBB2, EXTL1, FAM13A, FBXW10B, FLNA, FLT1, GATA3,
GLUD1, GSTZ1, GYS1, HADHB, HCG4, HDC, HEXIM1, HGFAC, HIKESHI, HLF, HLTF, HNRNPH2, HPRT1, IFNA2, INPP1, JADE2, KAZN, KPLCE, LAMA3, LSR, MAPKBP1, MNAT1, MTNAP1, NFE2L2, NPRL2,
OXA1L, PIN1, PLA2G4A, PLPP1, RAI14, RALGDS, RAP1GAP, RBM15B, RBM6, RSRP1, SCP2, SMNDC1, SOX11, TAF4, TCERG1, TIMM17B, TMEM132A, TOMM70, TPD52L2, TSPAN4, TXNDC9, UBE2J1, XPNPEP2, ZNF586

Gene list: CPC006 NCIH508 6H-ed csc 15-10.0
